# Akt1 knockout mouse GSE39699 sample 1975

Organism: Mus musculus
Source: Enrichr library Gene Perturbations from GEO
Set type: genes differentially expressed after knockdown, knockout, mutation or overexpression of the named gene
Resource: http://www.ncbi.nlm.nih.gov/geo/

Up-regulated or higher (264):
Slc23a3, Gm7715, 8430425A16Rik, E030026E10Rik, Bicd1, Casp14, Omg, Gm3002, Yes1, Cldn23, Egr3, Arc, Defb13, A430110C17Rik, Tnf, Tlr1, D830030K20Rik, Ubash3b, Or4d10b, Stk32c, 1700018A04Rik, Krt18, S100a9, Rtn4r, Klk1b11,
Olr1, Gm10413, Nipal1, Gm5458, Ren1, Nr0b2, Alpl, Gm15850, SIGLEC5, Hsfy2, Igsf11, Kifc5b, Gpr39, Tlx2, Scd3, Vmn2r3, Fosl1, Mmp25, 2310021N16Rik, Or4k35, Mmp11, 1700110I01Rik, Or8g53, Igkv8-19, Trim63,
Fam170b, Ighv1-84, D830024N08Rik, Ccl3, Elovl3, Sh3rf2, Olah, Neurl3, Mucl1, Map3k19, Trem2, Ttc9b, Usp17lc, Or5b113, Epop, Il6, Trim30b, Igkv6-14, Tnfrsf12a, Slc32a1, Or4k42, Retnlg, Deup1, Or9s15, Gm5797,
Ighg3, Npas1, Ptx3, B930042K01Rik, Espn, Cyp2b10, Actl10, Gm3500, Cd300lf, Il1rn, Wwc1, Nr4a1, LOC102634221, Pah, Lst1, Rln1, Il1b, Or1s2, Or14a260, Foxi1, Clec4e, Or10j5, Fbxo48, Cep68, Trem1,
Treml6, Tbc1d16, Ifi27l2b, Aqp5, 9530076L18, Dusp4, Hbegf, Ankrd34a, Adm, 5830420C07Rik, Apod, Nr4a3, Prss8, Gm5334, Tnfsf12, 6330411D24Rik, Prg3, Reg1, Bean1, Sct, Apoc3, Oprd1, Sprr2d, Or5p54, Or55b10,
Slc23a4, Vmn1r43, Lypd9, Zfp781b, Ccl7, Tmem125, Arid3a, Fpr1, Pgpep1l, Or6z6, Or51v14, 2210411G17Rik, Mgat5b, Htr5a, Slfn3, Pramel48, Klra2, Ldhc, Cyp2u1, Slfn4, Rtp1, 4933427E11Rik, Chi3l1, Smad7, G0s2,
Rgs16, Gal3st2, Or4c58, Ighv1-77, Klrb1, Adgrf1, Cxcl1, 1700016D18Rik, Or5p68, Mgat4d, LOC102632436, Or5b102, Or5p52, Slc51a, Krtap3-2, Or4k37, A730008I21Rik, E030004H24Rik, Spry4, Pglyrp1, Ptprh, Igh-VX24, Ckm, Mrgprg, Acod1,
Ch25h, Lyzl1, Or4c118, Or9s23, Or5d37, 4930592I03Rik, Or2p2, Uts2, Bcl2a1c, C530030P08Rik, Or6c69b, Eppk1, Clec4d, Ccl4, Or11h7, 4930562C15Rik, Irgc, Ppm1n, Eid3, Saxo1os, 5730403I07Rik, Ugt1a9, Apol9a, Cpa5, Krt23,
Efna3, Sprr2f, Kcnip1, Ccl12, Cyp8b1, Colq, 5530601H04Rik, Pnoc, Lgals7, Ciita, 2900017G11Rik, Ren2, Igkv8-16, LOC672450, Reg2, D630039A03Rik, Mmd2, Cxcl5, Igkv19-93, Utp14a, Slc25a34, Mreg, Prl7d1, Muc13, Or2h2c,
Gdf15, Pnma8b, Upp1, Acot5, Ckap4, Calca, Ccl2, Eprn, Myl10, Apol9b, Cobl, Gk2, Slc16a3, Cxcl2, Bcl3, Cxcl10, Mmp12, Serpina3a, Rasd1, 2900064F13Rik, Npy, Ppy, Vmn2r-ps57, 4930544M13Rik, Gm8267,
Slc15a3, Gpr35, Fbxw18, Or5p55, Slc16a6, Or2j6, Vax2, Fpr2, Ppp1r3g, Or13a28, A430106F12Rik, F830045P16Rik, Mmp3, Esm1

Down-regulated or lower (336):
1110002L01Rik, 1110018N20Rik, 1700008O03Rik, 1700014B07Rik, 1700020L13Rik, 1700084P21Rik, 1700113H08Rik, 1810062G17Rik, 2010110G14Rik, 2210406O10Rik, 2310035P21Rik, 2310081J21Rik, 3300002I08Rik, 4930433E05Rik, 4930480K23Rik, 4930483J18Rik, 4930488L21Rik, 4930511J24Rik, 4930562F07Rik, 4931408D14Rik, 4933402D24Rik, 4933429H19Rik, 5930427J20Rik, 6030422H21Rik, 9030425P06Rik,
9330179D12Rik, 9930038B18Rik, A1cf, A330032P22Rik, A430027C01Rik, A430072C10Rik, A530013C23Rik, A630072L19Rik, A930024E05Rik, Aadac, Acoxl, Acsm1, Acsm5, Acta1, Adam2, Adam25, Adcy10, Afm, Agtr2, Agxt, Ahsg, AI317395, Akr1c6, Alb, Aldh1a7,
Aldob, Ambp, Amer3, Dao, Apoa2, Apoa4, Apof, Apoh, Aqp6, Arrdc2, Arrdc3, Asb12, Atosa, Atp4b, B430209F14Rik, BC028777, BC049762, BC089597, Bcan, Bcl2l15, Bhmt, Bhmt2, Bmp3, Bpifb6, Btg4,
C8g, Cacna2d3, Calb1, Casq2, Ccdc81, Cdca7l, Cdh12, Cdh6, Cdkn2a, Cdr1os, Cdsn, Cdx1, Ces1c, Ces1g, Ces3b, Cfap251, Chct1, Chdh, Chrna2, Chrna5, Chrnb2, Cimap1c, Cimip2a, Ckmt2, Cldn11,
Cldn22, Clec18a, Clmb, Clstn2, Colec10, Cpa6, Cpn2, Cpne6, Crtac1, Cst5, Cstdc2, Cstpp1, Cts7, Cyp1a1, Cyp2a12, Cyp2a4, Cyp2a5, Cyp2c29, Cyp2c39, Cyp2c40, Cyp2c65, Cyp2d26, Cyp2d34, Cyp3a16, Cyp3a25,
Cyp3a41a, Cyp4a12b, Cyp4a14, Cyp4f14, Cyp4f15, D130095D21Rik, D430019H16Rik, D630004D15RIK, Dct, Defb22, Dgat2, Dleu7, Dmgdh, Gpt, E030002G19Rik, E130202H07Rik, Elovl2, Elovl6, Etnppl, F11, F12, F2, Fabp1, Fam222a, Fasn,
Fbp1, Fbp2, Fbxw16, Fcamr, Fer1l4, Fga, Fgb, Fgg, Fhod3, Foxi2, Fpr-rs3, Fsbp, Fsd2, Ftcd, Gabrr2, Gc, Gdap10, Ghrh, Gm10603, Gm10700, Gm19522, Gm3830, Gm4211, Gm5123, Gm6994,
Gm7008, Gm8579, Golga7b, Gpd1, Gsg1l, Gsta1, Gsta3, H2ac19, Hamp2, Hpd, Hyal6, Igfbp1, Irf4, Itgae, Kcnj11, Kcnj14, Kcnk1, Kcnk12, Kcnt1, Klra16, Klra22, Klra6, Kprp, Krt35, Krtap13,
Krtap21-1, Krtap22-2, Krtdap, Lgals12, Tbx1, LOC102639019, Mageb4, Magef1, Gckr, Mat1a, Mb, Mbl2, Mc5r, Mettl4-ps1, Mfsd2a, Mlip, Mpc1, Mpp4, Mrgprh, Mug1, Mug2, Mup3, Mup4, Mup5, Mup8,
Myh4, Myh7, Ncan, Nnat, Ntsr2, Obp1a, Or10c1, Or10q12, Or10u3, Or10z1, Or1e17, Or1o2, Or2ag18, Or2ag2, Or2h1, Or2n1c, Or2v1, Or2w2, Or2y3, Or4a75, Or4c12b, Or4f60, Or4p18, Or4p22, Or51d1,
Or51i1, Or52m1, Or5k14, Or5m9b, Or5o1, Or6c5, Or7g18, Or7g32, Or8b9, Or8c17, Or8g21, Or8h9, Or8k28, Or9i1b, Orm1, Orm2, Orm3, Papolb, Per3, Phkg1, Pkp1, Platr22, Plcxd1, Plg, Pllp,
Pmfbp1, Pnliprp1, Pnpla3, Ppp1r3c, Proc, Ranbp3l, Rdh7, Rgs2, Rgs9bp, Rxfp1, Sds, Scd1, Scgb1c1, Sema4g, Serpinc1, Serpinf2, Slc10a1, Slc25a1, Mup1, Slc25a35, Slc26a4, Slc27a5, Slc2a3, Slc38a5, Slc68a2,
Slco1b2, Slco4a1, Soat2, Spata3, Spata6l, Spdya, Sult1d1, Sult2a6, Susd4, Taar4, Me1, Tcp10b, Thrsp, Tinag, Tlx1, Tm7sf2, Tmprss5, Tmprss6, Trbv1, Trim67, Ucp3, Ugt2a3, Ugt2b36, Ugt2b5, Uox,
Urad, Vmn1r80, Vmn1r83, Xlr5a, Xrra1, Zbbx, Zfp459, Zfp607b, Zfp85, Zic2, Zp3r

Study: GSE39699
